Organism: Homo sapiens
Source: Harmonizome dataset CMAP Signatures of Differentially Expressed Genes for Small Molecules
Set type: small molecule perturbation
Association: gene-small molecule associations by differential expression of gene following small molecule perturbation
Measurement: gene expression by microarray

Increased expression (99):
- ADD2 (adducin 2)
- ADGRB2 (adhesion G protein-coupled receptor B2)
- AKAP12 (A-kinase anchoring protein 12)
- AKR1C2 (aldo-keto reductase family 1 member C2)
- ANGPTL4 (angiopoietin like 4)
- APAF1 (apoptotic peptidase activating factor 1)
- AQP3 (aquaporin 3 (Gill blood group))
- ARMC8 (armadillo repeat containing 8)
- ARNT (aryl hydrocarbon receptor nuclear translocator)
- ARTN (artemin)
- ARVCF (ARVCF delta catenin family member)
- BBC3 (BCL2 binding component 3)
- CACNG1 (calcium voltage-gated channel auxiliary subunit gamma 1)
- CBLC (Cbl proto-oncogene C)
- CCNG2 (cyclin G2)
- CD24 (CD24 molecule)
- CD55 (CD55 molecule (Cromer blood group))
- CDKN1C (cyclin dependent kinase inhibitor 1C)
- CEACAM5 (CEA cell adhesion molecule 5)
- CHAC1 (ChaC glutathione specific gamma-glutamylcyclotransferase 1)
- CHRNA2 (cholinergic receptor nicotinic alpha 2 subunit)
- CORO1A (coronin 1A)
- CRYBG2 (crystallin beta-gamma domain containing 2)
- CTH (cystathionine gamma-lyase)
- CXCL3 (C-X-C motif chemokine ligand 3)
- CXCL6 (C-X-C motif chemokine ligand 6)
- CXCL8 (C-X-C motif chemokine ligand 8)
- DDIT3 (DNA damage inducible transcript 3)
- DDIT4 (DNA damage inducible transcript 4)
- DENND3 (DENN domain containing 3)
- DUSP1 (dual specificity phosphatase 1)
- EDA (ectodysplasin A)
- EGR2 (early growth response 2)
- ESR1 (estrogen receptor 1)
- FABP3 (fatty acid binding protein 3)
- FGFBP1 (fibroblast growth factor binding protein 1)
- FGFR1 (fibroblast growth factor receptor 1)
- FLOT1 (flotillin 1)
- FRMPD1 (FERM and PDZ domain containing 1)
- GK (glycerol kinase)
- GP6 (glycoprotein VI platelet)
- GTPBP2 (GTP binding protein 2)
- HERPUD1 (homocysteine inducible ER protein with ubiquitin like domain 1)
- HEY1 (hes related family bHLH transcription factor with YRPW motif 1)
- HIC2 (HIC ZBTB transcriptional repressor 2)
- IL11 (interleukin 11)
- KANSL1L (KAT8 regulatory NSL complex subunit 1 like)
- KCNG1 (potassium voltage-gated channel modifier subfamily G member 1)
- KIT (KIT proto-oncogene, receptor tyrosine kinase)
- LARP6 (La ribonucleoprotein 6, translational regulator)
- LCK (LCK proto-oncogene, Src family tyrosine kinase)
- LMTK1 (lemur tail kinase 1)
- LUM (lumican)
- LY6G6C (lymphocyte antigen 6 family member G6C)
- LYPD3 (LY6/PLAUR domain containing 3)
- MAP3K13 (mitogen-activated protein kinase kinase kinase 13)
- MINDY2 (MINDY lysine 48 deubiquitinase 2)
- MUC5B (mucin 5B, oligomeric mucus/gel-forming)
- NEK3 (NIMA related kinase 3)
- NF1 (neurofibromin 1)
- NFATC1 (nuclear factor of activated T cells 1)
- PBX1 (PBX homeobox 1)
- PCK2 (phosphoenolpyruvate carboxykinase 2, mitochondrial)
- PDE10A (phosphodiesterase 10A)
- PDE4B (phosphodiesterase 4B)
- PDPN (podoplanin)
- PIK3R5 (phosphoinositide-3-kinase regulatory subunit 5)
- PRKACA (protein kinase cAMP-activated catalytic subunit alpha)
- PTGES (prostaglandin E synthase)
- PTGS2 (prostaglandin-endoperoxide synthase 2)
- RBM34 (RNA binding motif protein 34)
- RIMS3 (regulating synaptic membrane exocytosis 3)
- RND1 (Rho family GTPase 1)
- S100P (S100 calcium binding protein P)
- SAT1 (spermidine/spermine N1-acetyltransferase 1)
- SCD (stearoyl-CoA desaturase)
- SDS (serine dehydratase)
- SELENOP (selenoprotein P)
- SH2D3A (SH2 domain containing 3A)
- SH3BP2 (SH3 domain binding protein 2)
- SLC7A8 (solute carrier family 7 member 8)
- SLC9A2 (solute carrier family 9 member A2)
- SPTAN1 (spectrin alpha, non-erythrocytic 1)
- SPTBN1 (spectrin beta, non-erythrocytic 1)
- ST3GAL2 (ST3 beta-galactoside alpha-2,3-sialyltransferase 2)
- ST3GAL5 (ST3 beta-galactoside alpha-2,3-sialyltransferase 5)
- STC1 (stanniocalcin 1)
- STON1 (stonin 1)
- STRN3 (striatin 3)
- TNFSF15 (TNF superfamily member 15)
- TPMT (thiopurine S-methyltransferase)
- TRIM29 (tripartite motif containing 29)
- TRPA1 (transient receptor potential cation channel subfamily A member 1)
- TSC22D2 (TSC22 domain family member 2)
- UBE3A (ubiquitin protein ligase E3A)
- WSB1 (WD repeat and SOCS box containing 1)
- ZBTB18 (zinc finger and BTB domain containing 18)
- ZNF639 (zinc finger protein 639)
- ZSCAN18 (zinc finger and SCAN domain containing 18)

Decreased expression (99):
GUCY1A1, ARHGEF28, CYP7B1, USP20, H3C2, HDAC7, CCDC9, FNTB, GPRASP3, PRKX, SCHIP1, SLC46A3, MEPCE, PPP1R3C, GRWD1, FUT1, MTA2, SLC5A6, RHOBTB2, ACTG2, COBL, GABRB2, TMEM120B, PUS1, HYAL3,
CRISPLD2, MTCL1, FBXL14, MRM1, PTPRE, TRIM9, TRMU, CPPED1, RCBTB2, EDC4, RRS1, TARBP2, ZNF84, FANCC, INTS7, ZNF197, NOL6, FAM50B, INHBB, SNHG3, POM121, NPY1R, DNAJC11, GNA14, HSD17B2,
KEAP1, CRYBA2, PISD, POGLUT1, CYP2R1, MAP3K14, OR7E47P, ARL15, DRC9, PLEKHA6, ZNF768, TRAPPC12, KYAT1, SUV39H1, MUM1, PARP16, TMEM156, ZXDC, CENPO, PEG3, RAC3, CLDN14, EFNA3, LRP5L, CCN2,
SMG9, ANAPC2, CYP2B7P, TAF4B, EHD3, DDX31, SH3TC2, PMM2, CFAP44, ENTPD5, CIAO3, TRMT2A, RAB3A, HIRA, MYL5, NDP, WFDC2, RHPN1-AS1, ASPSCR1, MAP3K20, ZNF10, FAM53B, OR12D2, PGPEP1

Gene set: syrosingopine-5733
